Organism: Homo sapiens
Source: Enrichr library LINCS L1000 Chem Pert
Set type: genes differentially expressed after treatment with a drug or compound
Resource: https://clue.io/

Up-regulated or higher (17):
ADCY2, AP3S2, ASGR2, CAPRIN2, CD164, CROCC, CTF1, DPYD, HEXA, HLA-DRA, HSPA1A, LSM14A, MAIP1, MNAT1, RBM15B, RRP8, SLC25A46

Down-regulated or lower (27):
- CACNA1I (calcium voltage-gated channel subunit alpha1 I)
- HTR2C (5-hydroxytryptamine receptor 2C)
- TAFAZZIN (tafazzin, phospholipid-lysophospholipid transacylase)
- PLIN3 (perilipin 3)
- MYO1F (myosin IF)
- LHCGR (luteinizing hormone/choriogonadotropin receptor)
- RPL18 (ribosomal protein L18)
- GRK6 (G protein-coupled receptor kinase 6)
- PRDM2 (PR/SET domain 2)
- DTX2 (deltex E3 ubiquitin ligase 2)
- PLEKHH3 (pleckstrin homology, MyTH4 and FERM domain containing H3)
- TBC1D1 (TBC1 domain family member 1)
- COL4A3 (collagen type IV alpha 3 chain)
- FAM149B1 (family with sequence similarity 149 member B1)
- HSPG2 (heparan sulfate proteoglycan 2)
- INTS9 (integrator complex subunit 9)
- CNOT8 (CCR4-NOT transcription complex subunit 8)
- NTRK2 (neurotrophic receptor tyrosine kinase 2)
- PRL (prolactin)
- ADAM17 (ADAM metallopeptidase domain 17)
- CNOT3 (CCR4-NOT transcription complex subunit 3)
- DNMT1 (DNA methyltransferase 1)
- IGFBP1 (insulin like growth factor binding protein 1)
- EDA2R (ectodysplasin A2 receptor)
- CUL9 (cullin 9)
- ITPR1 (inositol 1,4,5-trisphosphate receptor type 1)
- HTR3A (5-hydroxytryptamine receptor 3A)

Set: CPC001 VCAP 24H-r(+)-skf-81297-10.0
